Organism: Homo sapiens
Source: BioGRID ORCS
Library: GECKO v2 (CRISPRn, knockout, Cas9)
Format: Pool, positive selection
Genes scored: 21699
Analysis: MaGeCK
Hit criterion: Score.2 (p-Value) < 0.1 AND Score.4 (sgRNA number) > 3.0
Study: Vervoort SJ (2021), PMID 34004147

Hits (1323):
INTS12, SMARCD2, ZNF592, SMARCB1, NDUFS5, ARID1A, MTHFD1, NDUFB5, SLC29A1, MRPL3, KTI12, YARS2, LIPT1, TUBG1, PET117, LONP1, CAD, WDR24, ELP5, BRD2, TBCA, COA7, DHODH, MCMBP, MRPL34,
AIFM1, DLD, PSMB7, COX17, EIF4G1, PTPMT1, COA3, PARS2, CTCF, PYURF, NDUFS2, EXOSC1, PDCD2, NDUFV1, EIF5AL1, MTG1, KMT2A, MRPL20, POP5, PFDN5, NDUFB11, ZMYND8, FARSA, NARS2, HSD17B10,
ATP2A2, PFDN1, SNRPD2, PGS1, INTS6, VMA12, FASTKD5, CTU2, NDUFAF3, ELP2, MRPS18A, NOP58, RBBP6, SARS2, STN1, AIRIM, COX6C, ABHD11, MSTO1, METTL17, TFAP4, TIMM23, SDHC, PFAS, SPAG7,
MIR6878, KRTAP9-8, HYPK, MRPL38, MYBBP1A, DRAP1, HSPA8, SCO2, SEH1L, KCNMA1, MRPL49, DNM2, CLPB, EIF2B5, PPAT, WDR77, CELF2, RPS10, CDIPT, HNRNPC, YARS1, CMPK1, HSCB, VPS35, RPUSD4,
UCK2, MRM2, PAPOLA, DAP3, COG2, TKT, NDUFA1, FDX1, TTC5, CARS2, GTF2F1, COX19, TBC1D3, TFB2M, NDOR1, POLG, PDCD10, MRPL57, AARS1, PAXIP1, PDSS2, TUBGCP4, MRPS17, TNPO1, KAT5,
CUL2, ANGPT4, NUBPL, CYCS, PELO, SMC1A, SLC39A7, SNX27, CCDC124, MRPL39, METTL14, EXOSC3, USP10, PGD, DR1, TFAM, PTCD3, POU3F1, TAF13, CDK6, MBNL1, DNLZ, TRPV6, TRDN, MRPS16,
FCAMR, GTPBP3, POLR3B, FBXO11, RPL38, MRPL9, DTX2, CTC1, MIR4721, GINS4, NGRN, SLC2A4, CHST7, FOXI3, MARS2, PAICS, ELP1, TARS2, WDR25, NDUFAF8, SOD2, COX7B, PARP15, TAF12, RPIA,
VARS2, NAA15, SEPSECS, OGN, SUPV3L1, TMEM40, SMARCE1, PTP4A1, BCAS2, SSRP1, TAF11, GSX2, FBXW10, MRPL42, MMS19, RPS17, MIOS, FAM222B, DCAF15, SMARCC1, COQ5, TIMM22, TMCC2, GMPPB, VEZT,
ID2, ATP5F1B, DICER1, PPCS, MRPL21, RBBP5, MRPL4, FDX2, RRAS, TICAM2, USP7, FARS2, RNF111, EED, STRAP, TBL3, PFDN6, VMA21, ROMO1, GLRX5, VHL, ATP5MF-PTCD1, COQ4, SDCBP, TLCD4,
TAF5, COQ6, HNRNPA1, MAPKAP1, UBE2G1, HOXA9, RNF216, TC2N, TRMU, TXN2, NDUFAF5, TXNL4B, SUSD2, NUP88, FH, RPS27A, PAXBP1, PMPCB, WDR59, HOXB1, MRPL23, MRPL43, MAPKAPK5, EARS2, WDHD1,
RHEB, NDUFAF1, DPH3, DLL4, PDSS1, MRPL13, BAX, BORCS8, HMHB1, PFDN4, PAGE4, CHTF8, IRF9, ASRGL1, ALG14, TWNK, STIP1, THG1L, FBXL9P, LSM11, HOXA10, PDRG1, NMNAT1, MALSU1, UQCRFS1,
HECTD1, CPB2, FNTB, KARS1, AVL9, WDR44, ANKRD13D, CDH7, HCCS, ZC3H12B, CAPZB, TSEN34, CSNK1A1, MRPL47, SRP14, ALOX12, SMARCC2, ACYP2, GOSR2, HSPE1, NPEPL1, ATP5MF, DRG1, XPO1, CDK19,
FOXRED1, DAZAP2, ACAD9, DHFR, HUS1B, ATP5F1A, MIR27A, DNAJC30, UBE2R2, FBXO42, NRSN2, NONO, RNASEH2A, MTIF2, H2AC21, MTERF4, TEN1, STK17A, MTPAP, MYBPC1, EPPK1, FLCN, TSEN54, MAT2A, GOT2,
MRPS26, AWAT2, ZACN, CAPN5, RABGAP1, SPDYE2, FNBP4, PARVA, PSMA2, DARS1, AOC3, LIMD1, AXL, CFAP20, GABPA, ADAMTS10, RPUSD2, NDUFAF7, NDUFAF6, GTF2E1, BCS1L, MIS18A, CFAP410, SLC6A17, PLAC9,
ATIC, UXT, MRPS25, MRM3, UNC13B, STAG2, CDAN1, LHX1, GSDME, NDUFA9, EPHA3, ING3, LY6H, PEX10, TRIM77, PSTK, TIE1, TAF10, NDUFS3, POLR1C, MRPS12, HMGXB4, CHAMP1, PTGDS, EEFSEC,
SDHAF2, CHMP6, CBY3, RAMP3, MIR2117, HNRNPL, PFDN2, CELSR1, HNRNPH1, NECTIN2, TRAF3IP2, BOLA3, RPS18, ATP5PB, SCAF11, OTUD4, RESF1, MRPS18B, FGF18, URM1, RPL28, SHQ1, MIR196B, NAA50, NDUFAF4,
ZMAT5, KRT14, HMGB1, NUP205, MRPL22, MTRR, SAMD13, DRD5, PHAF1, STAG1, GET4, HASPIN, DYNC1H1, NDUFS1, SDHA, HYOU1, EXT1, SP3, SKIC8, CENPP, MIR607, UTY, FPGS, OR4K17, TSEN15,
COPB2, CXorf66, GMEB2, LIG3, MRPL36, APOBEC3D, NEU3, RCVRN, CTSG, FCN1, AIFM3, COQ2, NUP58, ARMCX5, ERCC3, ZMYM2, COPE, ANAPC1, ARID2, TMEM161A, NMI, PPP1R8, CLASRP, TCEAL7, LRATD1,
ZNF300, CELF4, SCRT1, TBCD, ATP6V0D1, VCP, ELP6, EFHC1, C15orf32, GFM1, MIR1-1, RITA1, KRTAP19-4, ADPRH, NDUFC2, COA4, UBE2I, NDUFB7, TAMM41, TUT1, CRHR2, VPS29, CHRD, CBX5, MIR378I,
CDC42SE2, OR1A1, THSD7A, ABTB2, KIN, GAS6, PUSL1, YME1L1, YEATS2, SERPINB3, IPO8, COL4A1, TWSG1, PARP1, CINP, NDUFC1, OCM, COQ8B, THAP12, SDHD, VWC2, DIS3, OIP5, PEBP4, XDH,
KRTAP10-1, CEP68, JMJD6, GTF2H3, UFM1, TES, CSTF1, FES, MRTO4, RRP7A, RPTOR, SCAND3, PRRT3, OFD1, SF3A2, TIMM50, MRPS35, PLXNB2, MRPL12, SLC39A6, ATP1B3, COASY, WDR81, OPRK1, MTOR,
BAK1, CRTAM, CDC26, DDX28, DLG5, TMEM120B, PSMC1, DCAF7, RARS2, HIF1AN, TMEM209, EIF2B4, NDUFA3, ZFC3H1, EMSY, ZNF512B, TGFBI, MRPL35, ADCK5, COX16, AEBP1, MRPS21, MIR196A2, FAM78A, CAPN13,
ACTR6, SF3B1, WDR18, MRPL27, YWHAE, FITM2, DDX1, FDXR, WDTC1, MIR1306, SYT12, RAB40B, TAF7, TMEM144, KMT2B, CCDC174, FKBP8, C1GALT1, TEX13A, EIF3J, ALX3, ZMYM3, NDUFS6, UBA3, DAD1,
NT5C1A, PMPCA, ADCY1, RAC1, ATP5F1D, PLAAT4, PLPBP, ZRSR2, BIK, TUBE1, STPG3, TONSL, PSMD14, SERPINB2, PIM2, MAX, TCF21, PTGR2, GPSM1, DDB1, SCD5, EIF3E, UBE2Z, RBMXL2, DDX59,
RBFA, CCDC14, ZMYM4, SLC25A3, RPL10A, RSPH10B2, ANKRD49, SCO1, GEMIN8, GAR1, VWA3A, MRPL58, MBTPS1, TRMT6, CDIN1, IL7R, TGS1, SLC2A14, MIR890, TRMT10C, TRMT5, SYNGAP1, PCDHB13, CYB561, CDC37,
XRN2, MIR4688, GPSM3, GFER, CENPM, KLC3, INTS1, TNNC2, GPHRA, PI16, SLC1A5, EFL1, GTF3C2, PSMA4, ALG1, CEP55, DCLK2, TLE5, SNUPN, MBD2, TLN1, THRA, DPP9, PCBP4, FGFBP2,
ARGLU1, GFM2, DMRTB1, RPL39, TEDC2, PCDHB9, CIART, RPL23A, GTF3C5, RIOK2, FOXA3, TBX20, ZNF142, TEX30, SPEG, TBPL1, UBASH3A, MRPL10, OR52N1, MRPS18C, HGD, RNF19A, GABRR1, ALDH6A1, KIF15,
TMEM204, TMEM106B, OR7E24, ZNF284, CDCA3, SPATA31A6, SLC35H1, CSTF3, PMVK, STAB2, SGO2, DPY30, SGSM2, RPL30, RPS6KC1, CFHR2, MAGEB1, SEC16A, ATP6V1C1, YBEY, PLCB3, ELOVL1, MRPL53, LTC4S, PPP2CA,
TPRKB, MED29, TFEC, UTP3, SH2D6, HOXA2, ARAP1, WNT5B, UBQLN4, C10orf71, GABPB1, SPRR2G, RAD52, MIR4295, ZNF706, OPRM1, SLC7A5, C3, COX7C, CDK11B, TBC1D17, DDX52, MPZL1, SH3BP5L, XKR4,
CKMT1A, MIR5703, NAT10, EMG1, SYMPK, LIAS, SF3A1, CDK13, GNA13, HMGCS1, BRMS1, CLK3, TRIM38, EVA1B, GTF2H2, RFK, MIR4469, MIR7112, METTL15, ATP5PD, TIMMDC1, LUC7L3, NUFIP1, WDR4, UPK1B,
YRDC, WNT8B, NSUN4, CCDC9, CHCHD10, SHISA4, ADO, SEL1L3, ZNHIT3, NOL11, YIPF4, GTF2H4, SIRPB1, CLCC1, HSD17B4, TMEM100, EMX2, TATDN3, TAS2R39, SLC25A39, SGPL1, DPP10, NPC1, AMIGO1, EEF1G,
SLC25A10, IPO11, RLN3, MIR548F1, INSR, ZHX1, GPER1, NEUROG2, TMEM91, TIGD4, LRPPRC, HK2, IWS1, OR5K2, IFFO1, INTS2, SPMIP4, AIMP2, GPR108, BCAS3, RC3H2, YIPF3, FAM229B, BLTP2, WDR76,
TPST2, PDS5A, XRCC3, AHCY, RNF144B, ARHGAP26, MLST8, TEFM, TTC31, CFAP126, LARP4B, ZCWPW1, ZW10, SATB1, LY6G6D, VMA22, FIBP, C2CD5, EPHB2, GJA4, MYL1, IL4I1, MRPL32, CPNE3, SAC3D1,
ATP6V1D, UBALD2, MFN2, TSR1, EDN3, ARHGEF38, KIF22, HSD17B8, AARSD1, OR1D5, PHF23, UQCR10, LENG8, OR2W3, GTPBP1, RHOT2, CD6, MIR374A, KRT13, SLC25A20, CTSW, EXOC4, COXFA4, MRPS33, MAD1L1,
RNF138, DCPS, STX19, NSD3, GLUD2, EIF5A, BUD23, CRYGC, PSMG1, ATXN7L1, VSIR, C9orf57, TRUB2, C19orf33, LAPTM5, POP4, COMMD9, SRPRB, SCARF1, LRP11, APBA1, CT47A1, CREB3, UPB1, GARNL3,
TRHR, RBMXL1, PKMYT1, RPS20, NDUFB10, ETFB, SCAP, DNASE1L1, NFU1, CCDC117, PDZD8, KLF17, ATP4A, ARHGEF39, HOXD12, EXOC2, DNAJA4, NAV3, DPF2, RPAP2, NCF4, MIR3651, NDUFA10, CDKN2D, KCNH2,
TAF4, PRXL2A, OR1K1, NOS1, TP73, TOX4, DCUN1D5, MIR548M, SAP18, DDX25, MYCT1, UCMA, LAMC3, GCM1, DBP, ATAD3B, MIR7847, CFAP47, CLEC18A, AK4, LIN52, PWP2, MECR, KCNS1, RAP2B,
DCLRE1B, SLC45A2, MIR378F, TF, ITGAM, ZNF512, ABHD17B, VAMP3, NFRKB, CLIP3, KNTC1, RGL2, RNF8, AHCTF1, OSR1, SIGLEC8, ELSPBP1, TMEM87A, WARS1, SETD1A, NOP14, BORCS5, CLPTM1, AAAS, TTC13,
SH2D1B, HHIPL2, OR5M1, GATA1, MIR6130, C1orf21, EVA1C, KAT8, KEL, BORCS7, 401052, CPOX, TNFAIP8, GRID1, EIF2A, PLPP5, XKR9, CYP2J2, DSCC1, ANK1, H3C12, TMED1, FCER2, GNL3L, RAMAC,
ANAPC7, CRYZL1, ZNF256, RTN4RL2, CHRAC1, CCDC138, ZNF320, PDE12, RTRAF, TAF8, PIP, TTYH3, FKBP14, PROX1, CCP110, CPSF4, ELMOD3, ACKR1, OXNAD1, GPHB5, NUBP2, CD46, SOX9, POU2AF3, IRX1,
LILRA1, MTCH1, RAB12, HSD17B7, RTN4RL1, USP17L11, MRPL16, CASP7, BCL11A, SLC35D1, IRF1, ANKRD18A, RFTN2, MYO1G, DPAGT1, MAOB, AP1M2, RENBP, RNASE1, DPYSL4, TIMELESS, SERPINA3, ZNF570, CIITA, FBXO48,
CCDC66, LYG2, AHCYL1, PXDC1, CDHR5, CRYBB2, DLST, UCN3, RCOR1, DDX53, FGB, MRPS22, SPATA31C1, BTBD8, TAS2R31, MPI, NT5DC1, BRD7, SLCO2B1, IRX4, UBE2Q2P16, NOC3L, PALS2, GPI, NDEL1,
TBC1D30, NRP1, PDCL3, TRIM21, FLNA, SYT15, MMP3, HOXA11, FKBPL, OR2A5, AFAP1, TSEN2, ZNF208, ANAPC10, APBB3, MRPS11, CHRNB2, CCDC8, IRS2, GRM2, IFNLR1, SCTR, RAP1A, PBX1, KIAA0232,
TUBD1, E2F1, UPK3BL1, PRR15, WEE1, PRKX, BRSK2, TRIML2, KCTD8, CD300LD, UBE2NL, MKNK1, POLR1A, IL17F, MAP9, GMPS, SCT, CYFIP2, DLX4, PRPF6, BOLA2, CELA1, PNLIP, SLC49A3, VPS13A,
TLL1, ATAD3A, KRTAP1-3, UPP1, NUMB, OCIAD2, ARHGDIA, CAPS, SULT2B1, METTL26, NLRC5, ADAMTS15, PNOC, ASB5, MYOZ2, GOLGA7B, BMI1, KDM1B, MRPL52, CAMK2N1, FAM50B, KLHL26, DMRT2, MRPL46, EIF3C,
COL21A1, CGGBP1, MRPL19, CXorf65, CDHR1, SIRT6, KGD4, LOXL4, CSNK2A2, UPK3B, HINT1, PSMD2, DMAC1, CRTC1, COL17A1, SEMA4A, FAM180A, SLC24A1, TNFRSF1B, SLC6A19, GUCD1, ITGB4, CSPG4, CTLA4, C18orf63,
BEX2, HHIP, OR5J2, TPPP2, MVB12B, HCST, TMEM217, NECAP2, CYB5D2, ABLIM1, CDC73, TBC1D25, PCBP1, NDUFA11, PLEKHA2, RBM43, POLR3C, OGT, STAC2, DUSP12, RNASEH2B, DGCR2, CYRIA, SMIM22, MT3,
GALNT12, ZNF138, KDELR2, ZMYM1, EIF4E2, NIPSNAP3B, GEMIN7, ATAD2, ATOH7, PLA2G2A, MEIS2, RAD54L2, DDX47, RRM2B, KRT3, DESI1, POLG2, SHC3, TMEM150A, TRNAU1AP, TIA1, TMEM200A, CYP2W1, ATP6V1F, USP22,
AAMP, GOT1L1, CREB1, ZNF729, LMO4, PRPF18, AKIRIN1, ANKFY1, ZNF70, OR2T27, OPRPN, WARS2, SLC49A4, SVEP1, UHRF1, KCNE2, GPATCH2, CEP290, IZUMO3, USP6, HS6ST2, OR4C12, CDC123, NAA38, CERS2,
DDX20, CASP8, NOL12, PCYOX1L, MPL, ZC3H6, ARL14EPL, CBX3, RRP9, YWHAG, ENTPD2, SLC26A10P, ELF2, JMJD1C, MLF1, SLC35G5, OR2Z1, TTC23L, MEP1A, POM121L12, CATSPERG, MIS12, KLHDC8A, IRF6, MRPL45,
GSTM1, SCAF4, ARHGAP35, LAP3, CLIC1, BTBD9, PPRC1, TMEM70, AASDHPPT, COL9A2, BOD1L2, PPA2, CNTN5, MRPL40, KCNJ8, SUMO3, UBE4B, NIBAN3, TMEM98, METTL5, SETD1B, PEPD, JKAMP, ACVR1C, PRR30,
ZNF765, SNAPC4, GGCT, AR, WDR11, MRPL18, BRD3, FBXO43, PREP, OTOP2, MTMR10, TRNT1, TIPIN, FANCC, DCT, EPX, AMY1A, ASTL, LNPK, BMP5, NCAPD2, AGO2, HLA-DQA2, TMPPE, TPTE2,
IL22RA1, RTEL1, POMGNT2, GRK1, ACSS3, BLOC1S2, UNC80, HOXA5, PROC, MAP3K8, CCM2L, FXYD1, TOX, ZNF296, FCSK, PLEKHA5, TRABD, MAGOH, TRA2B, PLEKHG7, ANGPTL6, MYC, TUBG2

Screen: Increased resistance to drug in THP-1, AZD5576 (CDK9i) 150.0 nM
KO of the hit gene results in increased proliferation in the presence of the CDK9 inhibitor AZ5576
Cells: THP-1 (Monocytic Leukemia Cell Line)
Setup: Drug Exposure, 21 Days, AZD5576 (CDK9i) 150.0 nM
Phenotype: response to chemicals
